PMID:20976225, PMID:19228925] B Cell-Specific Genes PMID15789058,
Homo sapiens, Enrichr library HDSigDB Human 2021

Study: PMID:20976225, PMID:19228925, PMID:15789058
Set type: gene signatures collected for Huntington's disease research
Resource: https://www.hdinhd.org/

Genes (274):
ABCB4, ACBD3, ADAM28, ADK, AFF3, AIM2, ALG5, AMPD1, ARHGAP17, ARHGAP24, BACH2, BANK1, BCL11A, BEND5, BLK, BLNK, BMP8A, BMP8B, BTG4, BTLA, CAMK1G, CCDC191, CCR6, CD19, CD200,
CD22, CD37, CD40, CD72, CD79A, CD79B, CD83, CD86, CDCA7L, CDHR3, CDK14, CNFN, CNTNAP2, COBLL1, COL4A4, CPNE5, CR2, CSNK1G3, CXCR5, CYB561A3, DBNDD1, DDOST, DENND5B, DERL3, DNASE1L3,
DUS2, E2F5, EAF2, EBF1, EBI3, EDEM2, EIF2AK3, ELL2, ELL3, EME1, ERN1, EZR, FAM167A, FAM3C, FBH1, FCER2, FCGR2A, FCGR2B, FCGR2C, FCMR, FCRL1, FCRL2, FCRL3, FCRL5, FCRLA,
FKBP11, GGA2, GLDC, GNG3, GNG7, GPM6A, GPR18, GPRC5D, GSDME, GUCD1, HIP1R, HLA-DOA, HLA-DOB, HLA-DQA1, HLA-DQA2, HLA-DQB1, HLA-DQB2, HSP90B1, HSP90B2P, HSPA13, HVCN1, ID3, IFT57, IGHG1, IGHG2,
IGHG3, IGHG4, IGHV1-18, IGHV1-2, IGHV1-24, IGHV1-3, IGHV1-38-4, IGHV1-45, IGHV1-46, IGHV1-58, IGHV1-69, IGHV1-69-2, IGHV1-69D, IGHV1-8, IGHV1OR15-1, IGHV1OR15-9, IGHV1OR21-1, IGHV2-26, IGKV1-12, IGKV1-27, IGKV1-33, IGKV1-8, IGKV1D-33, IGKV1D-43, IGKV1D-8,
IGKV1OR2-108, IGKV2-24, IGKV2-28, IGKV2-30, IGKV2-40, IGKV2D-24, IGKV2D-26, IGKV2D-28, IGKV2D-30, IGKV2D-40, IGKV3-11, IGKV3-15, IGKV3-20, IGKV3-7, IGKV3D-11, IGKV3D-15, IGKV3D-20, IGKV3D-7, IGKV3OR2-268, IGKV5-2, IGKV6D-41, IGLC7, IL4R, ILDR1, IRF4,
IRF8, ITM2C, ITPR1, JCHAIN, JUN, KCNG1, KDM5D, KLF6, KLHL14, KMO, LARGE1, LHPP, LZTFL1, MAN1A1, MANEA, MOXD1, MS4A1, MTARC2, MYDGF, MZB1, NAPSA, NGLY1, NIBAN3, NLRP2, NLRP7,
NT5E, NXPE3, OPN3, OSBPL10, OTUD1, P2RX5, PALM2AKAP2, PAOX, PARM1, PAX5, PDIA4, PKIG, PLEKHA2, PLEKHF2, PLEKHG1, PLPP5, PMEPA1, PNOC, POLD4, POU2AF1, PPM1K, PPOX, PRDM15, PRKCE, PTPRK,
PTPRO, QRSL1, RAB30, RALGPS2, RHPN2, RHPN2P1, RNGTT, RP9, RPN1, RUBCNL, SAV1, SDK2, SEC24A, SEC62, SEL1L3, SETBP1, SGCE, SLC2A5, SLC38A11, SLC6A16, SMIM14, SNX22, SNX25, SNX29, SNX29P2,
SP140, SP140L, SPATS2, SPCS2, SPIB, SSPN, SSR1, ST6GAL1, STAG3, STAP1, STEAP1, STEAP1B, SUB1, SWAP70, SYBU, SYPL1, SYT17, SYVN1, TCF3, TCF4, TCL1A, TEAD2, TENT5C, TMEM156, TNFRSF13B,
TNFRSF13C, TNFRSF17, TRAM1, TRAM2, TSPAN13, TSPAN3, TXNDC11, TXNDC15, TXNDC5, UBE2G1, UBE2J1, UFM1, UGT8, UVRAG, VAV2, VCPKMT, VPREB3, WNT10A, ZBTB32, ZCCHC7, ZDHHC23, ZNF296, ZNF395, ZNF532
